Organism: Rattus norvegicus
Source: Enrichr library TG GATES 2020
Set type: genes differentially expressed in rat or human cells and tissues after a compound
Resource: https://toxico.nibiohn.go.jp/english/

Genes (122):
- Akirin2 (akirin 2)
- Angptl4 (angiopoietin-like 4)
- Arhgef3 (Rho guanine nucleotide exchange factor 3)
- Arrdc3 (arrestin domain containing 3)
- Aspa (aspartoacylase)
- Tat (tyrosine aminotransferase)
- Atp1b1 (ATPase Na+/K+ transporting subunit beta 1)
- Axin2 (axin 2)
- Banp (Btg3 associated nuclear protein)
- Bcdin3d (BCDIN3 domain containing RNA methyltransferase)
- Bcl3 (BCL3, transcription coactivator)
- C2h4orf46 (similar to human chromosome 4 open reading frame 46)
- Caskin2 (cask-interacting protein 2)
- Ccdc117 (coiled-coil domain containing 117)
- Cd5l (Cd5 molecule-like)
- Cdadc1 (cytidine and dCMP deaminase domain containing 1)
- Cdc42ep3 (CDC42 effector protein 3)
- Cdh17 (cadherin 17)
- Cemip2 (cell migration inducing hyaluronidase 2)
- Cpne8 (copine 8)
- Csgalnact1 (chondroitin sulfate N-acetylgalactosaminyltransferase 1)
- Cyp7a1 (cytochrome P450 family 7 subfamily A member 1)
- Dnase2b (deoxyribonuclease 2 beta)
- Drc12 (dynein regulatory complex subunit 12 homolog)
- Dusp6 (dual specificity phosphatase 6)
- Ednra (endothelin receptor type A)
- Ets2 (ETS proto-oncogene 2, transcription factor)
- Fam151b (family with sequence similarity 151, member B)
- Fam185a (family with sequence similarity 185, member A)
- Fasn (fatty acid synthase)
- Fbn1 (fibrillin 1)
- Fbxl17l1 (F-box and leucine-rich repeat protein 17 like 1)
- Fbxw8 (F-box and WD repeat domain containing 8)
- Fer1l5 (fer-1-like family member 5)
- Foxa3 (forkhead box A3)
- Foxn2 (forkhead box N2)
- Foxo3 (forkhead box O3)
- Giot1 (gonadotropin inducible ovarian transcription factor 1)
- Grem2 (gremlin 2, DAN family BMP antagonist)
- Gucy2e (guanylate cyclase 2E)
- Herc6 (HECT and RLD domain containing E3 ubiquitin protein ligase family member 6)
- Hes6 (hes family bHLH transcription factor 6)
- Hhex (hematopoietically expressed homeobox)
- Hycc2 (hyccin PI4KA lipid kinase complex subunit 2)
- Hyls1 (HYLS1, centriolar and ciliogenesis associated)
- Id2 (inhibitor of DNA binding 2)
- Ifi44 (interferon-induced protein 44)
- Ihh (Indian hedgehog signaling molecule)
- Ildr2 (immunoglobulin-like domain containing receptor 2)
- Inmt (indolethylamine N-methyltransferase)
- Ino80e (INO80 complex subunit E)
- Iqcc (IQ motif containing C)
- IRGM1
- Irs3 (insulin receptor substrate 3)
- Isg15 (ISG15 ubiquitin-like modifier)
- Kcnk5 (potassium two pore domain channel subfamily K member 5)
- Klf3 (KLF transcription factor 3)
- Klf9 (KLF transcription factor 9)
- LOC100909928 (uncharacterized LOC100909928)
- LOC102546432
- LOC102546784
- Lurap1l (leucine rich adaptor protein 1-like)
- Mdfic (MyoD family inhibitor domain containing)
- Mideas (mitotic deacetylase associated SANT domain protein)
- MINDY4B-PS
- Mrpl50 (mitochondrial ribosomal protein L50)
- E2f2 (E2F transcription factor 2)
- Mx2 (MX dynamin like GTPase 2)
- Nampt (nicotinamide phosphoribosyltransferase)
- Nid1 (nidogen 1)
- Nr1d2 (nuclear receptor subfamily 1, group D, member 2)
- Nsun4 (NOP2/Sun RNA methyltransferase 4)
- Onecut1 (one cut homeobox 1)
- Pde4b (phosphodiesterase 4B)
- Pdzrn3 (PDZ domain containing RING finger 3)
- Per2 (period circadian regulator 2)
- Pex11a (peroxisomal biogenesis factor 11 alpha)
- Phf8 (PHD finger protein 8)
- Pik3r3 (phosphoinositide-3-kinase regulatory subunit 3)
- Pklr (pyruvate kinase L/R)
- Plekhf1 (pleckstrin homology and FYVE domain containing 1)
- Plk2 (polo-like kinase 2)
- Prelid2 (PRELI domain containing 2)
- Prox1 (prospero homeobox 1)
- Prps2 (phosphoribosyl pyrophosphate synthetase 2)
- Psmb10 (proteasome 20S subunit beta 10)
- Ptprm (protein tyrosine phosphatase, receptor type, M)
- Rasd1 (ras related dexamethasone induced 1)
- Rbm34 (RNA binding motif protein 34)
- Repin1 (replication initiator 1)
- Rgs4 (regulator of G-protein signaling 4)
- Rnf125 (ring finger protein 125)
- Rragd (Ras-related GTP binding D)
- Rsad2 (radical S-adenosyl methionine domain containing 2)
- Rtn4ip1 (reticulon 4 interacting protein 1)
- Scd (stearoyl-CoA desaturase)
- Sfi1 (SFI1 centrin binding protein)
- Slc25a25 (solute carrier family 25 member 25)
- Slc5a3 (solute carrier family 5 member 3)
- Socs2 (suppressor of cytokine signaling 2)
- Sox4 (SRY-box transcription factor 4)
- Spic (Spi-C transcription factor)
- Sult2a6 (sulfotransferase family 2A, dehydroepiandrosterone (DHEA)-preferring, member 6)
- Tap1 (transporter 1, ATP binding cassette subfamily B member)
- Tcn2 (transcobalamin 2)
- Thoc5 (THO complex subunit 5)
- Thrsp (thyroid hormone responsive)
- Tle1 (TLE family member 1, transcriptional corepressor)
- Tnfaip2 (TNF alpha induced protein 2)
- Tom1l2 (target of myb1 like 2 membrane trafficking protein)
- Trak2 (trafficking kinesin protein 2)
- Trim25 (tripartite motif-containing 25)
- Trim36 (tripartite motif-containing 36)
- Tsc22d1 (TSC22 domain family, member 1)
- Ttc4 (tetratricopeptide repeat domain 4)
- Vamp4 (vesicle-associated membrane protein 4)
- Wars2 (tryptophanyl tRNA synthetase 2 (mitochondrial))
- Zeb2 (zinc finger E-box binding homeobox 2)
- Zfp518b (zinc finger protein 518B)
- ZFP750
- Zfp874b (zinc finger protein 874b)
- ZNF182

Set: 7d GMC
